# troglitazone-6191

Organism: Homo sapiens
Source: Harmonizome dataset CMAP Signatures of Differentially Expressed Genes for Small Molecules
Set type: small molecule perturbation
Association: gene-small molecule associations by differential expression of gene following small molecule perturbation
Measurement: gene expression by microarray

Increased expression (99):
ADRB3, AGAP2, AGFG2, AHNAK2, ALDOB, APOM, ATP7A, AVPR1A, BCL6, BGN, BHMT2, BLVRA, BPI, BTF3P12, BTNL3, C3orf18, CCDC186, CCDC82, CCDC9, CD1E, CD36, CDC42, CDH6, CDHR1, CDKN1C,
CEP41, CSNK1E, DCN, DIO2, DNAJC1, EXTL1, F5, FAM107A, FCN1, FGF6, FUT6, GJC2, GNAT2, H4C5, HIPK2, HOXA10, HOXA7, HPGD, HSD17B8, HSPA2, IL16, IL22, INHBA, IRS1, ITPR3,
KCNJ14, KPLCE, LINC00216, LOC644450, LRP4, LY6G5C, MDM2, MED25, MMP10, MST1L, MTMR7, NF2, OSBPL10, PACS1, PAX5, PCDHGA3, PIK3R4, PKNOX2, PLCD1, PLD3, PLEKHF1, PLSCR3, PPIL2, PRKACA, PTPRN2,
RAD51B, RPL10L, SECTM1, SHOX2, SLC22A5, SLC4A4, SLCO3A1, SNED1, SNTB2, SPOCK2, SPPL2B, SPTLC2, SRPK2, TLN2, TMEM53, TNK1, TXNRD3, UPP1, WDR55, WWOX, YBX2, ZC3H13, ZNF132, ZNF362

Decreased expression (99):
- ABCA7 (ATP binding cassette subfamily A member 7)
- ACP5 (acid phosphatase 5, tartrate resistant)
- AGT (angiotensinogen)
- ALDH2 (aldehyde dehydrogenase 2 family member)
- ATAT1 (alpha tubulin acetyltransferase 1)
- CDADC1 (cytidine and dCMP deaminase domain containing 1)
- CDK3 (cyclin dependent kinase 3)
- CHPF (chondroitin polymerizing factor)
- CHRNB2 (cholinergic receptor nicotinic beta 2 subunit)
- CLCF1 (cardiotrophin like cytokine factor 1)
- COLQ (collagen like tail subunit of asymmetric acetylcholinesterase)
- CORT (cortistatin)
- CPA4 (carboxypeptidase A4)
- CTH (cystathionine gamma-lyase)
- CYP2B7P (cytochrome P450 family 2 subfamily B member 7, pseudogene)
- CYP2R1 (cytochrome P450 family 2 subfamily R member 1)
- DEAF1 (DEAF1 transcription factor)
- DSPP (dentin sialophosphoprotein)
- DYRK3 (dual specificity tyrosine phosphorylation regulated kinase 3)
- DZANK1 (double zinc ribbon and ankyrin repeat domains 1)
- ENO2 (enolase 2)
- ENTPD6 (ectonucleoside triphosphate diphosphohydrolase 6)
- EPHB6 (EPH receptor B6)
- ERN2 (endoplasmic reticulum to nucleus signaling 2)
- FAM131A (family with sequence similarity 131 member A)
- FLVCR2 (FLVCR choline and putative heme transporter 2)
- FOXRED2 (FAD dependent oxidoreductase domain containing 2)
- FRMD1 (FERM domain containing 1)
- FUZ (fuzzy planar cell polarity protein)
- GAA (alpha glucosidase)
- H2BC10 (H2B clustered histone 10)
- H2BC11 (H2B clustered histone 11)
- H3C8 (H3 clustered histone 8)
- IGLL3P (immunoglobulin lambda like polypeptide 3, pseudogene)
- JUNB (JunB proto-oncogene, AP-1 transcription factor subunit)
- KCNS1 (potassium voltage-gated channel modifier subfamily S member 1)
- KDM7A (lysine demethylase 7A)
- KLF1 (KLF transcription factor 1)
- LHFPL6 (LHFPL tetraspan subfamily member 6)
- LILRA6 (leukocyte immunoglobulin like receptor A6)
- LMBR1L (limb development membrane protein 1 like)
- LMNB1 (lamin B1)
- LOC157562
- MAGEB2 (MAGE family member B2)
- MAPKBP1 (mitogen-activated protein kinase binding protein 1)
- MEGF8 (multiple EGF like domains 8)
- MINAR1 (membrane integral NOTCH2 associated receptor 1)
- MON1B (MON1 vesicular trafficking associated B)
- MRAS (muscle RAS oncogene homolog)
- MTA2 (metastasis associated 1 family member 2)
- MVD (mevalonate diphosphate decarboxylase)
- MYO15A (myosin XVA)
- NACA2 (nascent polypeptide associated complex subunit alpha 2)
- NPIPB15 (nuclear pore complex interacting protein family member B15)
- PAQR4 (progestin and adipoQ receptor family member 4)
- PAQR6 (progestin and adipoQ receptor family member 6)
- PARP16 (poly(ADP-ribose) polymerase family member 16)
- PDE12 (phosphodiesterase 12)
- PDK1 (pyruvate dehydrogenase kinase 1)
- PIK3R2 (phosphoinositide-3-kinase regulatory subunit 2)
- PIPOX (pipecolic acid and sarcosine oxidase)
- PLCB3 (phospholipase C beta 3)
- POLH (DNA polymerase eta)
- POLL (DNA polymerase lambda)
- POR (cytochrome p450 oxidoreductase)
- PRAMEF11 (PRAME family member 11)
- PRKCZ (protein kinase C zeta)
- PRY (PTPN13 like Y-linked)
- PYGB (glycogen phosphorylase B)
- RELB (RELB proto-oncogene, NF-kB subunit)
- RGS19 (regulator of G protein signaling 19)
- RHOB (ras homolog family member B)
- RIN2 (Ras and Rab interactor 2)
- RNF122 (ring finger protein 122)
- RNF126P1 (ring finger protein 126 pseudogene 1)
- RNF25 (ring finger protein 25)
- SCGB2A2 (secretoglobin family 2A member 2)
- SLC25A23 (solute carrier family 25 member 23)
- SNRPN (small nuclear ribonucleoprotein polypeptide N)
- STK25 (serine/threonine kinase 25)
- SUGP1 (SURP and G-patch domain containing 1)
- TET3 (tet methylcytosine dioxygenase 3)
- THRAP3 (thyroid hormone receptor associated protein 3)
- TIMM50 (translocase of inner mitochondrial membrane 50)
- TINF2 (TERF1 interacting nuclear factor 2)
- TMOD1 (tropomodulin 1)
- TNNT1 (troponin T1, slow skeletal type)
- TRIM9 (tripartite motif containing 9)
- TRPS1 (transcriptional repressor GATA binding 1)
- TSPYL2 (TSPY like 2)
- USP18 (ubiquitin specific peptidase 18)
- USP6 (ubiquitin specific peptidase 6)
- VSIG10 (V-set and immunoglobulin domain containing 10)
- XRCC3 (X-ray repair cross complementing 3)
- ZBTB25 (zinc finger and BTB domain containing 25)
- ZCWPW1 (zinc finger CW-type and PWWP domain containing 1)
- ZDHHC14 (zDHHC palmitoyltransferase 14)
- ZNF324 (zinc finger protein 324)
- ZNF862 (zinc finger protein 862)
